Gene list: CPC014 VCAP 24H-BRD-K91701654-10.0
Species: Homo sapiens
Database: Enrichr library LINCS L1000 Chem Pert
Set type: genes differentially expressed after treatment with a drug or compound
Resource: https://clue.io/

Up-regulated or higher (77):
ABCF1 ACAN ACKR4 ACOX2 ACOX3 ACTG1 ADCY2 ALX3 AMOT ARSD ATP6V0E1 BAHCC1 BFSP2 BNIP3L CCN2 CCND2 CDK5RAP3 CPOX DAP DICER1 DMTF1 DNAJC24 DTNA EBF2 EPB41L1
FAM234B FBXW4 FGFR3 FHL2 GNAT1 GOLGA1 GOLGB1 GZMA HAVCR1 HDC HSPH1 HTR2C HTR3A IGFBP1 IGFBP2 IGHM INHBE KCNS3 KIF18B LHFPL6 LMX1B LOX LRRC15 MELK MIS18A
NFIB NPHS1 NPM1 NPM3 NPR2 NR2E3 NR3C1 OTOF PDE4DIP PDIA6 PGRMC1 PHGDH PIGF PNKP PRDX6 PTPRC PVR RHOV RTN3 SERPINA6 SHTN1 SRCAP TDRD3 VWA7 XPNPEP2
ZNF10 ZNF586

Down-regulated or lower (103):
- APBB2 (amyloid beta precursor protein binding family B member 2)
- FBXO11 (F-box protein 11)
- ALDOA (aldolase, fructose-bisphosphate A)
- CGREF1 (cell growth regulator with EF-hand domain 1)
- SIGLEC7 (sialic acid binding Ig like lectin 7)
- CHIC2 (cysteine rich hydrophobic domain 2)
- CD84 (CD84 molecule)
- BAZ2A (bromodomain adjacent to zinc finger domain 2A)
- CTTN (cortactin)
- FOXG1 (forkhead box G1)
- NUP133 (nucleoporin 133)
- P2RY13 (purinergic receptor P2Y13)
- KCNJ14 (potassium inwardly rectifying channel subfamily J member 14)
- TGFBR2 (transforming growth factor beta receptor 2)
- MOG (myelin oligodendrocyte glycoprotein)
- METRN (meteorin, glial cell differentiation regulator)
- ADGRE3 (adhesion G protein-coupled receptor E3)
- APOC4 (apolipoprotein C4)
- CPNE6 (copine 6)
- BTBD7 (BTB domain containing 7)
- IGF2R (insulin like growth factor 2 receptor)
- ANKRD13C-DT (ANKRD13C divergent transcript)
- ZNF148 (zinc finger protein 148)
- PUM2 (pumilio RNA binding family member 2)
- NUP210 (nucleoporin 210)
- C2CD2 (C2 calcium dependent domain containing 2)
- ANGEL2 (angel homolog 2)
- HHEX (hematopoietically expressed homeobox)
- SKP1 (S-phase kinase associated protein 1)
- CCDC144A (coiled-coil domain containing 144A)
- ALDH9A1 (aldehyde dehydrogenase 9 family member A1)
- HOXA5 (homeobox A5)
- ACSBG1 (acyl-CoA synthetase bubblegum family member 1)
- ARHGAP1 (Rho GTPase activating protein 1)
- ATP6V0C (ATPase H+ transporting V0 subunit c)
- FAM216A (family with sequence similarity 216 member A)
- BABAM2 (BRISC and BRCA1 A complex member 2)
- ACHE (acetylcholinesterase (Yt blood group))
- ELAVL1 (ELAV like RNA binding protein 1)
- NOSIP (nitric oxide synthase interacting protein)
- DSG2 (desmoglein 2)
- ACSL5 (acyl-CoA synthetase long chain family member 5)
- ATP6V0A1 (ATPase H+ transporting V0 subunit a1)
- YJU2 (YJU2 splicing factor homolog)
- BRCA2 (BRCA2 DNA repair associated)
- KIT (KIT proto-oncogene, receptor tyrosine kinase)
- GABRG2 (gamma-aminobutyric acid type A receptor subunit gamma2)
- ATP6V0E1 (ATPase H+ transporting V0 subunit e1)
- DCUN1D4 (defective in cullin neddylation 1 domain containing 4)
- FRAT1 (FRAT regulator of Wnt signaling pathway 1)
- IDH1 (isocitrate dehydrogenase (NADP(+)) 1)
- ADAMTS12 (ADAM metallopeptidase with thrombospondin type 1 motif 12)
- CLEC1B (C-type lectin domain family 1 member B)
- CORO1A (coronin 1A)
- RFX5 (regulatory factor X5)
- IGFALS (insulin like growth factor binding protein acid labile subunit)
- EPAS1 (endothelial PAS domain protein 1)
- BCKDHB (branched chain keto acid dehydrogenase E1 subunit beta)
- GPR161 (G protein-coupled receptor 161)
- DMRT1 (doublesex and mab-3 related transcription factor 1)
- ARID4B (AT-rich interaction domain 4B)
- NGRN (neugrin, neurite outgrowth associated)
- VAT1 (vesicle amine transport 1)
- EIF3G (eukaryotic translation initiation factor 3 subunit G)
- TMEM258 (transmembrane protein 258)
- CTSE (cathepsin E)
- DENR (density regulated re-initiation and release factor)
- IFT122 (intraflagellar transport 122)
- EVX1 (even-skipped homeobox 1)
- CNOT4 (CCR4-NOT transcription complex subunit 4)
- MNAT1 (MNAT1 component of CDK activating kinase)
- CPN2 (carboxypeptidase N subunit 2)
- CSNK1G1 (casein kinase 1 gamma 1)
- CTSD (cathepsin D)
- PTK2B (protein tyrosine kinase 2 beta)
- FBN1 (fibrillin 1)
- DYNC1LI2 (dynein cytoplasmic 1 light intermediate chain 2)
- CDC42 (cell division cycle 42)
- KCNJ13 (potassium inwardly rectifying channel subfamily J member 13)
- KARS1 (lysyl-tRNA synthetase 1)
- PAFAH1B1 (platelet activating factor acetylhydrolase 1b regulatory subunit 1)
- PROS1 (protein S)
- ASGR2 (asialoglycoprotein receptor 2)
- LINC00574 (long independently transcribed non-coding RNA 574)
- AKT3 (AKT serine/threonine kinase 3)
- PLOD3 (procollagen-lysine,2-oxoglutarate 5-dioxygenase 3)
- RACK1 (receptor for activated C kinase 1)
- HNRNPH2 (heterogeneous nuclear ribonucleoprotein H2)
- DPYD (dihydropyrimidine dehydrogenase)
- IFT74 (intraflagellar transport 74)
- PSMC6 (proteasome 26S subunit, ATPase 6)
- DHRS2 (dehydrogenase/reductase 2)
- ADK (adenosine kinase)
- PLS1 (plastin 1)
- BCAT1 (branched chain amino acid transaminase 1)
- ATP6V1D (ATPase H+ transporting V1 subunit D)
- BOP1 (BOP1 ribosomal biogenesis factor)
- FERMT2 (FERM domain containing kindlin 2)
- CRYGC (crystallin gamma C)
- CRYZ (crystallin zeta)
- CHRNA6 (cholinergic receptor nicotinic alpha 6 subunit)
- TRAPPC6A (trafficking protein particle complex subunit 6A)
- ADI1 (acireductone dioxygenase 1)
